# RAB3IP

Organism: Homo sapiens
Source: Harmonizome dataset CM4AI KOLF21J CRISPRi Gene Perturbation Atlas
Set type: gene perturbation
Association: gene-gene perturbation associations by differential expression of gene A following perturbation of gene B
Measurement: gene expression by RNA-seq

RAB3A interacting protein.  (NCBI Entrez Gene Database, 117177)

Increased expression (224):
IRF5, SLC5A1, OR52H1, SLC26A4, IGFL3, CD19, OSGIN1, TOMM20L, CASP4, TM4SF20, OR10A4, MAP3K7CL, ASB15, TUBA3E, CCIN, LOC390937, OVGP1, NTRK2, PIGR, CST11, SOX1, NAPSA, PARP3, LRRC14B, GJA10,
OR1L8, RGPD4, SLC28A2, CX3CR1, DIO3, TSHZ1, CHRNB3, PRR22, RTP4, HIC1, HAPLN4, C2orf80, PBOV1, TAL2, SPINT3, SLC23A3, KCNRG, CA6, TRIM74, NRROS, AVPR2, GPR55, EVPL, CATSPERH, PNMA8B,
SQOR, CAPN9, ACER1, SIM1, DUSP9, FMOD, TAF9B, RSPH4A, LMNTD2, FYB1, FAM240B, ZNF593OS, MDFIC2, CTXND1, GREP1, DNAAF6, MEIOSIN, H2BW1, H1-8, CALHM5, CCN6, ABCC12, TMEM40, CLDN22, CCR4,
NPFF, OR2L2, TBX3, GZMA, HAPLN2, SCRT1, OR2AT4, CBLN3, CNTFR, OR10K2, FCMR, HTR3B, F5, CLEC6A, CNTN6, LRRN4CL, GDF9, GPR83, ZAR1L, PABPC1L2B, MEOX1, LST1, DNAH12, NLRC3, CLDN34,
EFCAB9, GPR12, HSD17B13, HCRT, SLCO2A1, DGCR6, EDN2, TCEA3, MRLN, ECM1, ACSM4, OR3A1, GABRD, DES, TIGIT, TMEM132E, KCNK3, LYZ, CAMK2A, BPIFB1, TDRD10, PRSS38, SLC6A20, BCL2L15, RBBP8NL,
CAPSL, GPR146, KCNA2, ESPNL, ETV3L, SIGLEC15, PLD3, CHRNA1, TRADD, SERINC4, NIPAL4, EMP1, AGXT2, MUC17, VWA3B, KLK4, PRPH, KMO, NWD2, CACNA2D4, IRX1, GPD1, ATP6V0D2, ALLC, CACNG3,
TGM4, ASCL2, KIF12, PPP1R3A, ANXA8, LPA, LPO, AZU1, APOA1, PITX3, GALNT15, DEFB105A, EMCN, CAMK1G, FGF4, ROM1, RERGL, RNASE9, CD34, CCR10, CHRNA10, IFITM10, NFIA, PTPRF, ATXN1L,
ZNF671, PKIA, GSTCD, ATP2B1, PHKB, ATF7, RAB6A, MICALL2, ACTG1, QRICH1, DRC8, EMC8, SH3GLB1, SH2D7, ATP6V1G2, RDX, CCR9, MINAR2, RSPH1, ZNF345, PSAT1, ZSCAN23, ENTREP1, ATP9A, CD36,
KIAA1671, NAAA, OSGIN2, IDH3A, SEC14L2, ANKRD52, DDX5, TSN, EXOG, CLDN12, PAM, NT5DC2, EP400, H1-5, TMEM231, IFT81, BSPRY, ZNF865, CEP170, SYNE1, ALKBH5, DGLUCY, DNAJC8, HMBS

Decreased expression (86):
TM4SF1, AXDND1, NR1I3, BIN2, NAT16, SUMO4, CLPSL1, KCNJ10, ACTR3C, NXPE1, DEF6, TMEM217, SLC26A7, STKLD1, HLA-DPA1, TMC8, SRL, FPR3, DDX43, TMIGD2, MC1R, PSMA8, DND1, NTN5, LDB3,
TMEM238L, RTL4, HUS1B, TMEM204, CCDC74B, LRRC58, KLK5, CYP2C8, ZNF783, FBXW10, SERPINB9, ARMC2, KCNK2, NMNAT3, PLEKHD1, ALG5, CATSPERB, SLC5A8, NCOA3, SEM1, NCLN, SPTSSB, DPYSL3, LRRFIP2, CFAP70,
BMP2, MASP1, DIP2A, CENPN, CCDC158, MAPK3, CCDC39, MON1B, NECTIN2, ZNF251, PDE11A, GPNMB, VPS35, ATP10D, VPS18, COMTD1, POLD4, MAP3K9, NT5C, NAV2, POU5F2, AASS, STAT4, RWDD2A, MICA,
FAF2, MTMR12, RTL6, CDO1, TRAPPC1, UQCC2, PRRX2, RNF169, KPNA2, ZIC2, TFPI
